BRD-K21680192_mitoxantrone_HA1E_24_h_3.33_um
Homo sapiens, Harmonizome dataset LINCS L1000 CMAP Signatures of Differentially Expressed Genes for Small Molecules

Set type: small molecule perturbation
Association: gene-small molecule associations by differential expression of gene following small molecule perturbation
Measurement: gene expression by L1000 assay

Increased expression (268):
1060P11.3, A2M, ABCA1, ACKR3, ACP5, ADD3, ADH1B, ADIRF, AIF1, ALDH5A1, ANGPTL2, APLP2, APOC1, APOC2, AQP1, AQP9, ARHGAP25, ARHGAP32, ASAH1, ASPH, ASPN, ATF3, AZGP1, BCAM, BCHE,
BCL11A, BLNK, C1QA, C1QB, CA2, CADM1, CAST, CAV1, CCL8, CCRL2, CD302, CD44, CD46, CD74, CD9, CD93, CDC42BPA, CDH11, CFD, CFH, CFI, CHI3L1, CHST1, CILP, CLEC11A,
CLEC2B, CLEC7A, CLU, COL10A1, COL11A1, COL15A1, COL1A2, COL21A1, COL3A1, COL4A5, COL5A2, COL6A1, COL6A2, COL6A3, COLEC12, CP, CPB1, CPE, CPM, CRABP1, CRABP2, CSTA, CTSK, CTSO, CTSS,
CXADR, CXCL10, CXCL9, CXCR4, CYB561, DAZAP2, DCN, DDR2, DHRS3, DKK3, DNAJC12, DPT, EFHC2, EGFL6, EIF5A, EMP1, ENPP2, EPHX1, EXPH5, F11R, F13A1, FABP4, FBLN1, FCER1G, FGFR3,
FLT1, FMO2, FPR3, FST, GLUL, GM2A, GPC4, GPM6B, GPNMB, GPR37, GUSBP3, H1-2, H2AC6, H4C3, HES1, HLA-DQA1, HMGN5, HP, HSD11B1, HSP90B1, HTRA1, IDO1, IDS, IFI6, IFITM1,
IGFBP5, IGSF6, IL13RA2, IL1RN, IRF6, ISYNA1, ITFG1, ITM2A, JAG1, KCNJ2, KCNMA1, KYNU, LAIR1, LAMA4, LAMP2, LAMP3, LAPTM5, LGALS3, LRRC15, LTA4H, LTBP1, LYZ, MAN1A1, MANSC1, MAOA,
MDFIC, MEF2C, METRN, MMP9, MSR1, MT1E, MT1F, MT1H, MT1M, MXI1, MXRA5, MYO6, NCF2, NEBL, NGRN, NMU, NPDC1, NR2F1, NR4A2, NRP1, NTS, PARM1, PCDH17, PCOLCE, PCOLCE2,
PCSK1, PDE2A, PDGFRA, PGGHG, PLA2G7, PLAGL1, PLAU, PLPPR4, PLTP, PLVAP, PPFIBP1, PRAME, PRKACB, PRKAR2B, PRSS21, PTGS1, PTN, PTPRC, RARRES2, RBP1, RBP4, RCAN2, REEP5, RGCC, RGS1,
RGS16, RGS5, ROBO1, RPL31, RSAD2, SCG5, SCGB2A1, SCNN1A, SCPEP1, SELENBP1, SELENOP, SERINC5, SERPINA3, SERPINA5, SERPINF1, SERPING1, SERPINI1, SFRP4, SH3BGR, SH3BGRL, SHANK2, SLC6A8, SNX10, SPARCL1, SPDEF,
SPON1, SPON2, SPRY1, SSPN, STC1, STS, SULF1, SUSD4, TCF4, TF, TFDP2, THBD, THY1, TIMP3, TMBIM6, TMEM158, TMEM231, TMEM45A, TMEM47, TMEM50B, TMT1A, TNNT1, TOX, TP53TG1, TPP1,
TRBC1, TREM2, TRPS1, TSPAN13, TSPAN7, TTC3, TWIST1, TXNIP, TYROBP, UBE2B, VAV3, VEGFA, VWA5A, WIF1, XIST, YWHAZ, ZNF264, ZNF467

Decreased expression (138):
- KIF2C (kinesin family member 2C)
- CEACAM5 (CEA cell adhesion molecule 5)
- KPNB1 (karyopherin subunit beta 1)
- NOP56 (NOP56 ribonucleoprotein)
- PCNA (proliferating cell nuclear antigen)
- LASP1 (LIM and SH3 protein 1)
- PLK1 (polo like kinase 1)
- SCAND1 (SCAN domain containing 1)
- ABL1 (ABL proto-oncogene 1, non-receptor tyrosine kinase)
- FAM30A (family with sequence similarity 30 member A)
- SLC7A1 (solute carrier family 7 member 1)
- TNFRSF11B (TNF receptor superfamily member 11b)
- HNRNPDL (heterogeneous nuclear ribonucleoprotein D like)
- CD24 (CD24 molecule)
- TPX2 (TPX2 microtubule nucleation factor)
- WEE1 (WEE1 G2 checkpoint kinase)
- STUB1 (STIP1 homology and U-box containing protein 1)
- CXCL14 (C-X-C motif chemokine ligand 14)
- AHNAK (AHNAK nucleoprotein)
- SACS (sacsin molecular chaperone)
- FOSL1 (FOS like 1, AP-1 transcription factor subunit)
- HSPA8 (heat shock protein family A (Hsp70) member 8)
- YWHAE (tyrosine 3-monooxygenase/tryptophan 5-monooxygenase activation protein epsilon)
- SMAD3 (SMAD family member 3)
- RNPS1 (RNA binding protein with serine rich domain 1)
- DLC1 (DLC1 Rho GTPase activating protein)
- HMOX1 (heme oxygenase 1)
- MARCKS (myristoylated alanine rich protein kinase C substrate)
- RCHY1 (ring finger and CHY zinc finger domain containing 1)
- CRK (CRK proto-oncogene, adaptor protein)
- KEAP1 (kelch like ECH associated protein 1)
- KRT10 (keratin 10)
- CENPA (centromere protein A)
- KCNJ16 (potassium inwardly rectifying channel subfamily J member 16)
- HOXB7 (homeobox B7)
- SYNCRIP (synaptotagmin binding cytoplasmic RNA interacting protein)
- DUSP5 (dual specificity phosphatase 5)
- KRT7 (keratin 7)
- CDC25A (cell division cycle 25A)
- PLK2 (polo like kinase 2)
- DPYSL2 (dihydropyrimidinase like 2)
- PSMD3 (proteasome 26S subunit, non-ATPase 3)
- RRAS2 (RAS related 2)
- MAPK6 (mitogen-activated protein kinase 6)
- EIF4A3 (eukaryotic translation initiation factor 4A3)
- ATP1B1 (ATPase Na+/K+ transporting subunit beta 1)
- KIFBP (kinesin family binding protein)
- RAB14 (RAB14, member RAS oncogene family)
- DPP4 (dipeptidyl peptidase 4)
- BAG3 (BAG cochaperone 3)
- HOXA10 (homeobox A10)
- SPINK1 (serine peptidase inhibitor Kazal type 1)
- SLC16A3 (solute carrier family 16 member 3)
- MELK (maternal embryonic leucine zipper kinase)
- PFKP (phosphofructokinase, platelet)
- TFF1 (trefoil factor 1)
- U2AF1 (U2 small nuclear RNA auxiliary factor 1)
- INSIG1 (insulin induced gene 1)
- IGF1R (insulin like growth factor 1 receptor)
- DKK1 (dickkopf Wnt signaling pathway inhibitor 1)
- NPY1R (neuropeptide Y receptor Y1)
- DLGAP5 (DLG associated protein 5)
- ARPC5L (actin related protein 2/3 complex subunit 5 like)
- CBX1 (chromobox 1)
- KPNA2 (karyopherin subunit alpha 2)
- RPL36AL (ribosomal protein L36a like)
- PUF60 (poly(U) binding splicing factor 60)
- TUBB4B (tubulin beta 4B class IVb)
- FBL (fibrillarin rRNA 2'-O-methyltransferase)
- LPIN1 (lipin 1)
- HOXA5 (homeobox A5)
- CYP1B1 (cytochrome P450 family 1 subfamily B member 1)
- JPT1 (Jupiter microtubule associated homolog 1)
- TJP2 (tight junction protein 2)
- SERBP1 (SERPINE1 mRNA binding protein 1)
- ATG3 (autophagy related 3)
- SEPTIN11 (septin 11)
- SPTLC2 (serine palmitoyltransferase long chain base subunit 2)
- TM4SF1 (transmembrane 4 L six family member 1)
- GNAS (GNAS complex locus)
- NFKBIA (NFKB inhibitor alpha)
- NOTCH2 (notch receptor 2)
- USP22 (ubiquitin specific peptidase 22)
- HOXC6 (homeobox C6)
- ALDH1A1 (aldehyde dehydrogenase 1 family member A1)
- NXN (nucleoredoxin)
- NNMT (nicotinamide N-methyltransferase)
- DDX3Y (DEAD-box helicase 3 Y-linked)
- BASP1 (brain abundant membrane attached signal protein 1)
- SETD5 (SET domain containing 5)
- UGCG (UDP-glucose ceramide glucosyltransferase)
- NUP62 (nucleoporin 62)
- CCNA2 (cyclin A2)
- IGFBP4 (insulin like growth factor binding protein 4)
- GLOD4 (glyoxalase domain containing 4)
- BHLHE40 (basic helix-loop-helix family member e40)
- ACLY (ATP citrate lyase)
- UBE2S (ubiquitin conjugating enzyme E2 S)
- CDKN3 (cyclin dependent kinase inhibitor 3)
- CDC25B (cell division cycle 25B)
- CYTL1 (cytokine like 1)
- WDR6 (WD repeat domain 6)
- CKS2 (CDC28 protein kinase regulatory subunit 2)
- DNAJB1 (DnaJ heat shock protein family (Hsp40) member B1)
- LDLR (low density lipoprotein receptor)
- TLE1 (TLE family member 1, transcriptional corepressor)
- RBPMS (RNA binding protein, mRNA processing factor)
- TUBB3 (tubulin beta 3 class III)
- MRPL12 (mitochondrial ribosomal protein L12)
- FHL2 (four and a half LIM domains 2)
- TRAPPC3 (trafficking protein particle complex subunit 3)
- CDC42EP3 (CDC42 effector protein 3)
- TUBB2A (tubulin beta 2A class IIa)
- GALE (UDP-galactose-4-epimerase)
- CRYAB (crystallin alpha B)
- IRS2 (insulin receptor substrate 2)
- S100A10 (S100 calcium binding protein A10)
- CLTA (clathrin light chain A)
- SFN (stratifin)
- CDC20 (cell division cycle 20)
- UBE2I (ubiquitin conjugating enzyme E2 I)
- COA3 (cytochrome c oxidase assembly factor 3)
- USP1 (ubiquitin specific peptidase 1)
- AURKA (aurora kinase A)
- TRAM2 (translocation associated membrane protein 2)
- HMGCS1 (3-hydroxy-3-methylglutaryl-CoA synthase 1)
- BLVRA (biliverdin reductase A)
- TNIP1 (TNFAIP3 interacting protein 1)
- POLE2 (DNA polymerase epsilon 2, accessory subunit)
- PARP2 (poly(ADP-ribose) polymerase 2)
- XBP1 (X-box binding protein 1)
- JMJD6 (jumonji domain containing 6, arginine demethylase and lysine hydroxylase)
- TIMM9 (translocase of inner mitochondrial membrane 9)
- FZD7 (frizzled class receptor 7)
- TCN1 (transcobalamin 1)
- POU2AF1 (POU class 2 homeobox associating factor 1)
- MYBPC1 (myosin binding protein C1)
- H2AX (H2A.X variant histone)
